Organism: Homo sapiens
Source: Enrichr library Drug Perturbations from GEO
Set type: genes differentially expressed after treatment with a drug or compound
Resource: http://www.ncbi.nlm.nih.gov/geo/

Up-regulated or higher (307):
SRP14, IFI44, ALOX5AP, LOC728825, CLEC7A, EEF1A1P9, EIF2S3, WSB1, RPL24, LYN, SUB1, ARLN, CALM2, PSME2, GCA, H1-2, NT5C3A, PPT1, ERH, FPR2, LYZ, APOBEC3A, CXCL10, EEF1B2, HLA-DPA1,
WARS1, SAMD9L, TMEM123, PARK7, ATP6AP2, ATP2B1-AS1, MFSD1, RPS24, TMA7, C16orf54, SAT1, HIF1A, SGK1, SELL, MS4A7, ADM, MPEG1, MYL12A, UBB, ZNG1A, LINC01002, S100A12, RSAD2, DNAJA1, VCAN,
TXNIP, SARAF, SLC18B1, NBPF11, MT-CO2, BLOC1S2, DUSP6, SCP2, RBX1, CPVL, CLEC4E, CD163, GBP2, TNFSF10, IFIT2, KARS1, CASP1, IFI16, EIF2AK2, RPL6, STK17B, IGSF6, IFI35, CHST15, PLAC8,
LCP1, CSF2RB, RPL11, MIR23AHG, NEAT1, CTSS, IFI6, NCOA7, ARPC3, CLEC4A, CARD16, IFITM2, KCTD12, NMI, IFIT1, NFKBIZ, TMBIM6, SLC38A2, GDI2, PRKAR1A, CD53, C3AR1, PSMA4, ID2, FGD2,
CCL2, ARPC1B, PABPC3, TM9SF2, B2M, PABPC1, LTA4H, OAS1, LY6E, IRF7, MT-CO1, FCGR1BP, XAF1, PRR13, CHP1, BTG1, SF3B1, UBE2L6, ISG20, CMPK2, YWHAZ, ANKRD22, IFI44L, NEXN, YWHAB,
ARL6IP5, GBP1, ASAH1, ACSL1, XIST, RBMS1, S100A9, FTH1, TMT1A, SCO2, DDX5, IFIT3, MAFB, SRSF5, EVI2B, AQP9, LY96, PTGES3, MORF4, UBE2D3, PNPT1, MNDA, PLAAT4, PIM3, TNFSF13B,
FOS, IFITM1, CCNL1, MSN, MCL1, SUMO2, SLC31A2, OAS3, TAP1, COX7A2, SEC11A, MALAT1, CDK5RAP3, OAS2, MIR1244-3, H3-3B, PSAP, ALOX5, SP110, DNAJC7, RPS14P3, FGL2, STX11, PTMA, CD55,
SERPING1, CCL8, MORF4L1, MLKL, LBR, KLF4, MX1, ATP6V0B, FCGR1CP, ID2B, LAP3, MXD1, TNFAIP2, LILRA5, SH3BGRL, FOSB, MT2A, HNRNPA1P10, HNRNPH1, TBCA, SMCO4, NBPF15, NACA4P, HSD17B11, MX2,
TLR2, CXCR4, H1-10, CYBB, IFITM3, PLEK, SDCBP, BCL2A1, TRIM22, MTCH1, RPL39, PTPRC, GLUL, BST2, OASL, SECTM1, ISG15, PLSCR1, GIMAP4, SLC7A7, RGS2, SAMHD1, PSMB4, ANXA5, NAMPT,
RSRP1, TRMT5, RAB5IF, CIAO2A, GAS5, FTL, RPS25, DAZAP2, DTX3L, IL1B, CEBPD, LAMP1, IQGAP1, DEK, NFIL3, HERC5, NBPF14, HSPA1A, TUBA1A, NPC2, RPS6, LEPROT, CD83, GNS, NPTN,
NCF2, RPL21, EVI2A, SSR3, GNG10, FTH1P5, CD14, IL1RN, RPS13, HMGN2, SRGN, CDC42SE1, DRAM2, MARCKS, ANXA1, H2AC19, DYNLT1, ITM2B, CCR1, RPS3, HNRNPK, CHMP5, MIR21, NIPSNAP3A, GPX1,
SLC2A3, KLF2, IRF1, FBXL5, JAML, FBXO6, TSC22D3, NAP1L1, LAPTM4A, GCH1, CARD8-AS1, EIF4A2, HSPA8, DUSP1, IRF8, GBP5, SOD2, CD1D, PSMA2, EPSTI1, MT-ND3, IDO1, RPL27, HMGB2, CEBPB,
BAZ1A, SAT2, BLVRA, DPYSL2, CD36, STAT2, OAZ1

Down-regulated or lower (293):
MT-ATP6, JUNB, RPN2, RNASEK, PFN1, TNFRSF1B, CACNA2D3, SEC13, PYCARD, MCEMP1, NRROS, CXCL8, CFL1, ABHD17A, ZNF385A, RABAC1, CRIP1, NFKBIA, CORO1C, CFP, LOC100510495, C19orf53, CAPNS1, UBE4A, FLNA,
PPP1CC, PAPSS1, MID1IP1, FAM89B, CD99, VPS51, P2RY8, SH3BGRL3, SELPLG, CFD, LSM7, FCN1, MRPS35, LAPTM5, GLIPR1, BLVRB, SLC15A3, IFI30, PPP1CA, TALDO1, HLA-G, CST3, CD52, GLRX, GNB1,
TGFB1, ATP5PD, EIF3G, RPL3, TMEM258, BTG2, RNF44, HLA-C, RPL4, LDHB, ALDOA, KCNE3, BANF1, TYROBP, RPL12, RPL36, HDGF, GPI, CYC1, TAF10, ELOB, CYBA, PCBP1, RNF220, TIMP1,
CSF1R, PTDSS1, AKR1B1, CSNK2B, ACTG1, ATP5F1B, MYO1F, ZNF106, ATP5MK, HLA-J, MOB3A, ATP5MJ, EGR1, HLA-DRB3, MAN2B1, SNHG16, TNFSF13, MRPL34, PHB2, SLA, IER3, EFHD2, RPLP2, ATP6V0D1, STX10,
SNRPB, SMIM26, RPL35A, FCER1G, SMDT1, RPL17, SNRPD2, EEF1G, PSMA7, POLR2J, RPL31, RPL23A, RBP7, UQCRC1, ILK, RPL38, HLA-DRB1, ECH1, DYNLL1, RPL35, STING1, RAB8A, HCLS1, QARS, CORO1A,
AP2S1, VPS28, RPL13AP6, CTSH, HLA-E, CEBPA, RPS26, HCK, TLR5, COX6B1, AKT1, RHOB, PTPN6, ANXA2, S100A4, RPS19, CCL3, FAM32A, RPS18, POLR2E, HLA-DMB, CD4, GAA, ALDH2, CHCHD2,
DENND5A, FCGRT, SYNGR2, TMEM205, PTPRO, TRIR, ACTN4, CSK, CIB1, SASH3, RPL34, HK1, TGFBI, MT-ND2, WASF2, VSIR, DCTN3, TBCB, PLOD3, CALHM2, NDUFA12, ZYX, OS9, HEBP1, CCND3,
NDUFS5, RPS11, TKT, RPL7A, RACK1, MRPL53, RPS5, STXBP2, CAPG, UBE2M, DCAF6, PSMB3, TUBA1C, JUN, RPL32, POLR2L, GNB2, PPP1R18, ATP5MF, EIF3K, TMSB10, ACTB, GAPDH, TSPO, PLD3,
ZDHHC7, FIS1, PRDX1, GPSM3, UXT, HLA-F, RPL29, NDUFA13, RPLP1, HLA-DRB6, COX6A1, TMSB4X, KLF13, FLOT1, LGALS1, FGR, TRAPPC1, EIF1, ATP5F1C, NINJ1, CNN2, IER2, RNASE6, BRD2, GNAI2,
RPLP0, PPP1R15A, RPL13A, RAC2, MAPKAPK3, NME1-NME2, GLB1, LY86, NOP10, AGTRAP, NDUFB2, PPIA, TAPBP, GSTP1, TUBA1B, SNHG6, IL10RA, LST1, HIGD2A, NDUFB9, TUBB, LGALS3, CD93, COX4I1, ATP6V1F,
UQCRFS1, EEF2, PLP2, CD37, RPL8, HLA-DQA1, BLOC1S1, ATP6V1E1, PNRC1, HLA-B, RPL18AP3, ARMCX6, LAMTOR1, EMP3, RCC2, CSTB, RHOG, HLA-DRA, SLC25A6, RPS15, RPLP0P6, RAB31, GRN, CCL4, AP2M1,
LYL1, CAP1, SRPRA, RPS4Y1, LSP1, PRDX5, ATP6V0C, F8A1, EIF4B, PRELID1, UBC, ICAM2, YWHAG, SLC25A5, FXYD5, RPS7, IRS2, GPX4

Gene set: quercetin 5280343 human GSE13899 sample 3182
Study: GSE13899
